Organism: Homo sapiens
Source: Enrichr library LINCS L1000 Chem Pert
Set type: genes differentially expressed after treatment with a drug or compound
Resource: https://clue.io/

Up-regulated or higher (131):
ABCA1, ACP5, ADCY1, ADD3, ADH1B, AKR1C3, AMFR, AOX1, APLP2, AQP1, AREG, ATP2B1, BBLN, BEX1, BLNK, CADM1, CARMIL1, CD46, CD74, CERS6, CETN2, CITED2, CKB, CLU, COL11A1,
COL3A1, COXFA4, CPB1, CPD, CPVL, CRIM1, CTSB, CTSC, CTSS, CXCL10, CYCS, DCTD, DDOST, DMTF1, DNAJC12, DNAJC6, DSE, ENPP2, ESR1, FBLN1, FGFR3, FHL1, FKBP5, FMO2, FOLR1,
FPR3, GATM, GBP1, GLIPR1, GPM6A, GPNMB, GPX3, HGF, HLA-C, HLA-DQA1, HLA-DRA, IFITM1, IGFBP3, IL1R1, IL6ST, IL7R, ISCA1, ITGAV, JUND, KCNJ16, KLF9, LAMP3, LAPTM4B, LCN2, LDOC1,
LRRC17, LSP1, MAN1A1, MAN2B1, MAOA, MCUR1, MDFIC, MT1E, MT1F, MXRA5, NEBL, NHERF1, NLRP2, NME4, NTM, NTS, P4HB, PALLD, PCBP2, PDCD4, PDZK1, PLBD1, PSAP, RBP1, REG1B,
REG3A, RETREG1, RSAD2, SCARB2, SCP2, SEL1L3, SELENOP, SERPINA1, SERPINA3, SERPINE1, SERPING1, SLC35E3, SLC39A8, SLC6A8, SORT1, SPARC, SRC, STC1, SYNGR1, TBC1D9, TCF4, TIMP3, TMEM14B, TMEM47, TMT1A,
TNFSF10, TUSC3, TWIST1, URI1, VTCN1, WWC2

Down-regulated or lower (87):
- BLCAP (BLCAP apoptosis inducing factor)
- IL1R2 (interleukin 1 receptor type 2)
- TXLNA (taxilin alpha)
- TACC2 (transforming acidic coiled-coil containing protein 2)
- PLK1 (polo like kinase 1)
- BAG3 (BAG cochaperone 3)
- CALM1 (calmodulin 1)
- PKP1 (plakophilin 1)
- CHORDC1 (cysteine and histidine rich domain containing 1)
- NFKBIA (NFKB inhibitor alpha)
- KRT17 (keratin 17)
- SGK1 (serum/glucocorticoid regulated kinase 1)
- DUSP7 (dual specificity phosphatase 7)
- CLTC (clathrin heavy chain)
- ITPKB (inositol-trisphosphate 3-kinase B)
- WWTR1 (WW domain containing transcription regulator 1)
- PIK3C2B (phosphatidylinositol-4-phosphate 3-kinase catalytic subunit type 2 beta)
- KLK11 (kallikrein related peptidase 11)
- CCNB2 (cyclin B2)
- KIF20A (kinesin family member 20A)
- FOSL1 (FOS like 1, AP-1 transcription factor subunit)
- SYNM (synemin)
- UBE2C (ubiquitin conjugating enzyme E2 C)
- PUF60 (poly(U) binding splicing factor 60)
- BEX3 (brain expressed X-linked 3)
- MUC5B (mucin 5B, oligomeric mucus/gel-forming)
- KRT15 (keratin 15)
- LDLR (low density lipoprotein receptor)
- CAPN6 (calpain 6)
- ABCF3 (ATP binding cassette subfamily F member 3)
- MALL (mal, T cell differentiation protein like)
- TM4SF1 (transmembrane 4 L six family member 1)
- S100A9 (S100 calcium binding protein A9)
- S100A7 (S100 calcium binding protein A7)
- ATP1B1 (ATPase Na+/K+ transporting subunit beta 1)
- TRAPPC3 (trafficking protein particle complex subunit 3)
- VGLL4 (vestigial like family member 4)
- GABRP (gamma-aminobutyric acid type A receptor subunit pi)
- PCLAF (PCNA clamp associated factor)
- PLXNA2 (plexin A2)
- CDC20 (cell division cycle 20)
- GLRX (glutaredoxin)
- PODXL (podocalyxin like)
- SFN (stratifin)
- CDC25B (cell division cycle 25B)
- GTPBP8 (GTP binding protein 8)
- FOXJ3 (forkhead box J3)
- CEACAM5 (CEA cell adhesion molecule 5)
- NOP56 (NOP56 ribonucleoprotein)
- PI3 (peptidase inhibitor 3)
- FABP5 (fatty acid binding protein 5)
- AHNAK2 (AHNAK nucleoprotein 2)
- DUSP6 (dual specificity phosphatase 6)
- KRT14 (keratin 14)
- SPRR1A (small proline rich protein 1A)
- RNPS1 (RNA binding protein with serine rich domain 1)
- RAE1 (ribonucleic acid export 1)
- DPYSL2 (dihydropyrimidinase like 2)
- GDF15 (growth differentiation factor 15)
- SLC16A3 (solute carrier family 16 member 3)
- S100A2 (S100 calcium binding protein A2)
- PHLDA1 (pleckstrin homology like domain family A member 1)
- MYBPC1 (myosin binding protein C1)
- YBX3 (Y-box binding protein 3)
- USP22 (ubiquitin specific peptidase 22)
- NUP62 (nucleoporin 62)
- RGS2 (regulator of G protein signaling 2)
- PNP (purine nucleoside phosphorylase)
- SERPINB5 (serpin family B member 5)
- SMC4 (structural maintenance of chromosomes 4)
- GPATCH8 (G-patch domain containing 8)
- PTK2 (protein tyrosine kinase 2)
- ADORA2B (adenosine A2b receptor)
- HSPA8 (heat shock protein family A (Hsp70) member 8)
- OXA1L (OXA1L mitochondrial inner membrane insertase)
- ARMCX6 (armadillo repeat containing X-linked 6)
- CDK1 (cyclin dependent kinase 1)
- TIMM9 (translocase of inner mitochondrial membrane 9)
- TFF3 (trefoil factor 3)
- BASP1 (brain abundant membrane attached signal protein 1)
- HOXA10 (homeobox A10)
- POLE2 (DNA polymerase epsilon 2, accessory subunit)
- KRT6B (keratin 6B)
- HSPH1 (heat shock protein family H (Hsp110) member 1)
- PHLDA2 (pleckstrin homology like domain family A member 2)
- DUSP4 (dual specificity phosphatase 4)
- DNMBP (dynamin binding protein)

Gene set: LJP007 PC3 24H-CGP-60474-3.33
